Organism: Homo sapiens
Source: Enrichr library LINCS L1000 Chem Pert
Set type: genes differentially expressed after treatment with a drug or compound
Resource: https://clue.io/

Up-regulated or higher (128):
AAGAB ABCC5 ADD3 ALDH1L1 ALG12 AQP7 ARHGAP19 ATXN1 BRD3OS CACNB2 CAD CALU CBLB CDC14A CDC42EP4 CEP104 CHP2 CLCNKB CLEC7A CMAS CNOT3 COL4A3 COMMD8 CREBBP DICER1
DLEC1 DPF2 DTNA EIF5A ELF5 FAM149B1 FAM234B FERMT2 GABBR2 GALR2 GJB3 GNAI3 GOLGA2 GSAP GUF1 H2BC8 HAVCR1 HNRNPA3 HSPA13 HTR2C HTR3A HTR5A HUNK HUS1 ID3
IFI44L IFNW1 IL16 IL17RC IL22RA1 IL27RA IPPK ITGB5 ITM2B ITPK1 KCNK5 KCNK7 KDM4A KDM4B KIF18B KLHL26 KLHL27 KPNB1 KRIT1 KRT31 L1CAM LOX LRTM1 MAP4K1 MARS1
MPP3 MSX1 MTCL1 MYC NOX4 NPEPL1 NPM1 NPR2 NQO2 NR0B1 NR0B2 NR4A3 NRIP3 NRP2 NRXN2 NTRK2 PDK3 PID1 PIP PIP4K2A PLA2G2E POU4F2 PPFIBP2 PPIA PPP2R5D
PRKCI PRNP PTPN21 PTPN22 PVALB PVR REEP4 RENBP RPA1 RREB1 TANC2 TAOK2 TAPBPL TCF12 TCP10L3 TCTN1 TEAD3 TJP1 TM9SF1 UCP3 WASHC3 XK ZNF365 ZNF787 ZNF821
ZNHIT3 ZXDB ZXDC

Down-regulated or lower (77):
- ABCC6 (ATP binding cassette subfamily C member 6)
- ABCD1 (ATP binding cassette subfamily D member 1)
- ABCF3 (ATP binding cassette subfamily F member 3)
- ACAT2 (acetyl-CoA acetyltransferase 2)
- ADAMTS2 (ADAM metallopeptidase with thrombospondin type 1 motif 2)
- ADO (2-aminoethanethiol dioxygenase)
- ALOXE3 (arachidonate epidermal lipoxygenase 3)
- ANKRD10 (ankyrin repeat domain 10)
- ANXA11 (annexin A11)
- ARHGAP28 (Rho GTPase activating protein 28)
- ASGR2 (asialoglycoprotein receptor 2)
- ATF6 (activating transcription factor 6)
- ATP2B2 (ATPase plasma membrane Ca2+ transporting 2)
- ATXN7L1 (ataxin 7 like 1)
- BABAM2 (BRISC and BRCA1 A complex member 2)
- BAMBI (BMP and activin membrane bound inhibitor)
- BATF (basic leucine zipper ATF-like transcription factor)
- BIRC2 (baculoviral IAP repeat containing 2)
- BTC (betacellulin)
- BTG2 (BTG anti-proliferation factor 2)
- BTG3 (BTG anti-proliferation factor 3)
- C14orf93 (chromosome 14 open reading frame 93)
- C6orf47 (chromosome 6 open reading frame 47)
- CA12 (carbonic anhydrase 12)
- CACYBP (calcyclin binding protein)
- CADM3 (cell adhesion molecule 3)
- CCL18 (C-C motif chemokine ligand 18)
- CCNB1 (cyclin B1)
- CCND3 (cyclin D3)
- CD6 (CD6 molecule)
- CD86 (CD86 molecule)
- CD8A (CD8 subunit alpha)
- CD8B (CD8 subunit beta)
- CEP83 (centrosomal protein 83)
- CFLAR (CASP8 and FADD like apoptosis regulator)
- CLINT1 (clathrin interactor 1)
- COPS7A (COP9 signalosome subunit 7A)
- CPNE1 (copine 1)
- CPS1 (carbamoyl-phosphate synthase 1)
- CPVL (carboxypeptidase vitellogenic like)
- CRB1 (crumbs cell polarity complex component 1)
- CYP2A7 (cytochrome P450 family 2 subfamily A member 7)
- DENR (density regulated re-initiation and release factor)
- DEPDC5 (DEP domain containing 5, GATOR1 subcomplex subunit)
- DHRS9 (dehydrogenase/reductase 9)
- DSG2 (desmoglein 2)
- DTNB (dystrobrevin beta)
- EEF1D (eukaryotic translation elongation factor 1 delta)
- ELAVL4 (ELAV like RNA binding protein 4)
- ERBB2 (erb-b2 receptor tyrosine kinase 2)
- ESS2 (ess-2 spliceosome associated protein)
- EVA1B (eva-1 homolog B)
- FLOT1 (flotillin 1)
- GGTLC2 (gamma-glutamyltransferase light chain 2)
- GORASP2 (golgi reassembly stacking protein 2)
- GYS1 (glycogen synthase 1)
- HCG4 (HLA complex group 4)
- HMG20B (high mobility group 20B)
- HNRNPH2 (heterogeneous nuclear ribonucleoprotein H2)
- ICAM1 (intercellular adhesion molecule 1)
- IQGAP1 (IQ motif containing GTPase activating protein 1)
- JADE2 (jade family PHD finger 2)
- LARP1 (La ribonucleoprotein 1, translational regulator)
- LYRM9 (LYR motif containing 9)
- NALF2 (NALCN channel auxiliary factor 2)
- NGRN (neugrin, neurite outgrowth associated)
- NMT1 (N-myristoyltransferase 1)
- POLD4 (DNA polymerase delta 4, accessory subunit)
- PRKAR1B (protein kinase cAMP-dependent type I regulatory subunit beta)
- PSMB10 (proteasome 20S subunit beta 10)
- RHOV (ras homolog family member V)
- RXYLT1 (ribitol xylosyltransferase 1)
- SATB1 (SATB homeobox 1)
- SLC35F6 (solute carrier family 35 member F6)
- SORBS3 (sorbin and SH3 domain containing 3)
- TMEM230 (transmembrane protein 230)
- UBE2J1 (ubiquitin conjugating enzyme E2 J1)

Set: CPC006 JHUEM2 6H-auranofin-10.0
